SYK druginhibition human GSE43510 sample 2019
Homo sapiens, Enrichr library Gene Perturbations from GEO

Study: GSE43510
Set type: genes differentially expressed after knockdown, knockout, mutation or overexpression of the named gene
Resource: http://www.ncbi.nlm.nih.gov/geo/

Up-regulated or higher (327):
AACS, ABAT, ABR, ACVR1, ADA, ALDH5A1, ALDH6A1, ALPK1, AMN1, ANKRA2, ANKRD13C-DT, ANKRD30BL, ANKRD36BP2, ANKRD6, AOC3, AP1AR, APOD, ASPM, ATM, ATOSA, ATP6V1G3, AUH, B3GLCT, BACH2, BAZ2B,
BBS2, BCHE, BCL2A1, BCR, BET1, BICD2, BIRC3, BMP7, BRD3, BRD8, BTG1, C16orf54, C5, CASD1, CBLN3, CBX5, CCDC146, CCDC150, CCDC18, CCNDBP1, CCNG1, CD37, CD40, CD55, CD69,
CDC25C, CDC42BPB, CDK13, CDKN1B, CEBPB, CEBPD, CEP120, CEP128, CEP19, CERK, CHAC1, CHPT1, CHST15, CHST2, CILK1, CLEC2D, CLGN, CLK1, CLTRN, COL9A3, CRBN, CREBRF, CSNK1G3, CTH, CTPS2,
CXCR4, CYS1, CYTIP, DCAF12, DEPDC1, DHTKD1, DIP2C, DNASE1L1, DNMT3B, DYRK2, EDEM1, EFHC1, EGF, EID2B, ELAPOR1, ELL2, ENPP3, EPS15, ETS1, EZR, FAM111B, FAM117A, FAM241A, FAM3C, FAS,
FBLN5, FBXO15, FBXO30, FBXO43, FCHO2, FMNL2, FNBP1, FOXL1, FOXP1, FRAT1, FST, FUCA1, FZD7, GADD45A, GALNT12, GKAP1, GNG7, GNPTAB, GPLD1, GPM6A, GPR19, GRAMD1C, GSPT2, H2AC6, HBP1,
HCG27, HCK, HEATR5A, HERPUD2, HRK, HSH2D, HYLS1, ID2, IER5, IFT57, ING4, JAK1, JPX, KANK2, KANSL1-AS1, KANSL1L, KCNMB2, KCTD7, KIZ, KLHL24, KRCC1, LCAT, LDLRAD4, LIN28B, LITAF,
LOC101930059, LRCH1, LRRC37A3, LRRC39, LRRIQ3, MAD1L1, MALAT1, MAP3K1, MAP3K8, MARCKS, MBNL2, MDM4, MED13L, MEX3C, MIS18BP1, MME, MNS1, MORC3, MT-ND5, MYBL1, NBR1, NCK2, NEK7, NFAT5, NFKBIA,
NIBAN1, NMNAT1, NMRK1, NR1D2, NR1H3, NT5C2, NUAK2, NUDT7, OGA, OGFRL1, OLFML2A, ORC2, OSR2, OTUD1, OXR1, PABPC1L, PCDH9, PCGF5, PCLO, PCMTD2, PCTP, PELI2, PFN4, PHYH, PIK3CA,
PIM1, PIM2, PLA2G15, PLAG1, PLEKHA8P1, PLEKHG1, PNRC1, PNRC2, PODXL, POLH, POU2AF1, PPM1K, PPM1L, PPP2R3B, PRDM2, PRKAR2B, PROKR1, PTAR1, PTGER4, PYHIN1, RANBP9, RAPGEF2, RASAL1, RASSF6, RBM26-AS1,
RBM39, RCSD1, RDM1, RFX7, RHOH, RICTOR, RIPOR1, RMC1, RMI2, RNF13, RNFT2, RNPC3, RRM2B, RSRP1, RUNDC3B, S1PR1, SAV1, SCAI, SCARNA2, SDE2, SEC14L1, SECISBP2L, SEPHS1, SERINC1, SGCE,
SH2B3, SH3TC1, SLC16A10, SLC2A5, SLC30A4, SLC35E3, SLC38A2, SLC41A1, SLC6A16, SMAD1, SNTB1, SNX29P2, SPAG1, SQOR, SRPK2, ST14, ST3GAL5, STK38, STK4, SUGCT, SUSD3, SYCP3, SYK, SYT17, SYTL2,
TAGAP, TANK, TAPBPL, TBC1D32, TBCK, TCFL5, TCL1A, TGFBR1, THEMIS2, TIAM2, TIFA, TMEM100, TMEM107, TMEM123, TMEM140, TMEM242, TMX4, TNFAIP3, TNFSF10, TNFSF4, TP53INP1, TPR, TRAF3, TRIM55, TRIM66,
TTC39C, TUBE1, TUT7, UGCG, USP34, USP53, UXS1, WASHC4, WDR11, YPEL3, YPEL5, ZBED8, ZBTB10, ZBTB18, ZC3H6, ZCCHC18, ZDBF2, ZGRF1, ZNF117, ZNF385B, ZNF439, ZNF521, ZNF563, ZNF680, ZNF83,
ZNF92, ZSWIM6

Down-regulated or lower (273):
ADAM19, AK4, AKNA, ALG14, AMIGO2, APOBEC3G, ARHGEF3, ASB2, ASPH, ASZ1, B3GNT7, BAG3, BCL11A, BEND3, BHLHE40, BPNT1, BTLA, BYSL, C11orf24, C12orf75, CBFA2T3, CCDC110, CCDC138, CCDC86, CCR6,
CD180, CD19, CD22, CD48, CD53, CD63, CD72, CDC42EP3, CELF2, CENPV, CHCHD10, CHI3L2, CMAHP, CMPK2, CNN2, COL24A1, CORO1A, CORO1C, CPEB4, CPNE5, CREM, CSK, CTSH, CTSZ, CUX2,
CYB561A3, DBN1, DDIT4, DDN, DIAPH1, DNAJC17, DOK3, DTX4, DUSP5, EGR2, EGR3, EMP3, ENO2, EPS15L1, FAM107B, FCGR2B, FCRL4, FCRL5, FCRLA, FCRLB, FKBP4, GALNT3, GCNT1, GEMIN5, GEMIN6,
GM2A, GPATCH4, GPCPD1, GPR18, GPR34, GPR65, GPR82, GRPEL1, HES1, HHEX, HLA-DOB, HLA-DPA1, HLA-DQA1, HLA-DQB1, HMCES, HOMER3, HOXA7, HPDL, HPSE, HS2ST1, HSPA2, HSPA5, HTR3A, HVCN1, ICAM2,
ID1, ID3, IFI30, IGSF6, IL12RB1, IL40, INPP5F, IPO4, IRAG2, ISOC2, ITGA4, ITGAL, ITGB7, JAZF1, KBTBD8, KCNJ2, KCNK12, KIF3B, KLF13, KMO, KYNU, LCK, LCP1, LGALSL, LIMA1,
LINC02909, LMO2, LPXN, LRP8, LRRC41, LRRK1, LRRK2, LRRN3, LTA, LTBP1, LYAR, LYL1, LYPD6B, LYSMD2, MACC1, MANF, MAP2K6, MAPK13, MAST3, MCOLN2, MEST, MGLL, MIOS, MIR17, MIR29C,
MLLT11, MPEG1, MRTO4, MS4A1, MYBBP1A, MYO1G, NAPSA, NAPSB, NCKAP1L, NEK6, NIFK, NLRP4, NOP16, NSD1, PA2G4, PAG1, PAK1IP1, PDE9A, PDIA6, PHACTR1, PHF19, PIK3AP1, PIR, PKHD1L1, PLD6,
PLEK, PLP2, PLXNB2, PNO1, PNOC, PNP, PPARGC1B, PPP1R18, PPP6R1, PPRC1, PRKCD, PTK2, PTPRCAP, PUM3, QPCT, RAB33A, RABEPK, RAC2, RALGPS2, RCBTB2, RELL2, RGS16, RHEX, RHOBTB2, RPF2,
SASH3, SCNN1G, SDF2L1, SEC62, SEMA4A, SERPINA9, SETBP1, SETX, SFMBT2, SFN, SH2B2, SIPA1, SIT1, SLAMF1, SLC16A14, SLC16A6, SLC2A6, SLC38A5, SLC7A7, SLCO4A1, SNHG15, SNX22, SPIB, ST6GALNAC4, STK17B,
STOM, SYNGR2, SYPL1, TAF4B, TCEAL4, TFEB, TIMM13, TIMM8A, TLCD1, TLCD3A, TLR10, TMC6, TMC8, TMCC3, TMEM138, TMEM163, TMEM200A, TMEM255A, TNF, TNFRSF17, TNFSF9, TNS3, TPM4, TRAF4, TRIP6,
TSLIG1, TTC9, TUBB2A, TULP2, UBXN8, UNC13B, UPP1, URB2, VAV1, VPREB3, WNT10A, WWC3, XYLT1, ZDHHC11, ZNF165, ZNF232, ZNF239, ZNF296, ZNF318, ZNF593, ZNF814, ZNF827, ZPBP2
